Set: CPC006 HA1E 6H-BRD-K92301463-10.0
Species: Homo sapiens
Database: Enrichr library LINCS L1000 Chem Pert
Set type: genes differentially expressed after treatment with a drug or compound
Resource: https://clue.io/

Up-regulated or higher (34):
- AMZ2 (archaelysin family metallopeptidase 2)
- CGGBP1 (CGG triplet repeat binding protein 1)
- NR3C1 (nuclear receptor subfamily 3 group C member 1)
- ERGIC3 (ERGIC and golgi 3)
- CASKIN2 (CASK interacting protein 2)
- ERLIN1 (ER lipid raft associated 1)
- CLEC16A (C-type lectin domain containing 16A)
- EML3 (EMAP like 3)
- CCR9 (C-C motif chemokine receptor 9)
- COL1A1 (collagen type I alpha 1 chain)
- AMT (aminomethyltransferase)
- UTP25 (UTP25 small subunit processome component)
- HSPH1 (heat shock protein family H (Hsp110) member 1)
- IGHM (immunoglobulin heavy constant mu)
- PTK2B (protein tyrosine kinase 2 beta)
- POLD4 (DNA polymerase delta 4, accessory subunit)
- AASS (aminoadipate-semialdehyde synthase)
- KIF5C (kinesin family member 5C)
- NPRL3 (NPR3 like, GATOR1 complex subunit)
- ALDOB (aldolase, fructose-bisphosphate B)
- EOLA1 (endothelium and lymphocyte associated ASCH domain 1)
- MELK (maternal embryonic leucine zipper kinase)
- CDHR1 (cadherin related family member 1)
- PHGDH (phosphoglycerate dehydrogenase)
- SYNGR3 (synaptogyrin 3)
- EP300 (EP300 lysine acetyltransferase)
- ITGBL1 (integrin subunit beta like 1)
- FOXC2 (forkhead box C2)
- ARG2 (arginase 2)
- CMAS (cytidine monophosphate N-acetylneuraminic acid synthetase)
- HSP90B1 (heat shock protein 90 beta family member 1)
- DICER1 (dicer 1, ribonuclease III)
- ZNF586 (zinc finger protein 586)
- AURKA (aurora kinase A)

Down-regulated or lower (14):
- ATXN2L (ataxin 2 like)
- BPHL (biphenyl hydrolase like)
- COL4A3 (collagen type IV alpha 3 chain)
- HUNK (hormonally up-regulated Neu-associated kinase)
- HUS1 (HUS1 checkpoint clamp component)
- ID4 (inhibitor of DNA binding 4)
- IL22RA1 (interleukin 22 receptor subunit alpha 1)
- MYO10 (myosin X)
- NPAS2 (neuronal PAS domain protein 2)
- PPP2R5D (protein phosphatase 2 regulatory subunit B'delta)
- PSMG1 (proteasome assembly chaperone 1)
- TAF6 (TATA-box binding protein associated factor 6)
- TCF12 (transcription factor 12)
- TP53BP1 (tumor protein p53 binding protein 1)
